Organism: Homo sapiens
Source: Enrichr library Diabetes Perturbations GEO 2022
Set type: genes differentially expressed in disease samples or models against controls
Resource: https://appyters.maayanlab.cloud/#/Gene_Expression_T2D_Signatures

Up-regulated or higher (201):
ACAN, ACTC1, ADAMTS14, ADGRF5, ADORA2A, ALDH1A1, ANGPTL7, ANK1, ANKRD1, ANO3, ANOS1, AQP1, ARAP2, ASPM, ASTN1, B4GALNT1, BMP4, BMP6, BRINP1, C1QL3, CACNB4, CAMK2N1, CCDC3, CCDC54, CCDC73,
CD177, CEMIP, CFHR3, CHAC1, CHRM2, CNBD2, CNTNAP3B, CPNE5, CPXM2, CSRP2, CTAG2, CTRL, CYP27C1, CYTL1, DAB1, DACT1, DBNDD1, DLGAP1, DMD, DPYSL3, DSC3, ELN, EMB, EPHA5, ESR1,
ETV5, EXTL1, F2RL2, FAM167A, FGF1, FGL2, FLT1, FMN1, FOXC2, FOXF1, FOXO6, FRY, GALNT14, GDF10, GDF7, GJA3, GPR68, GREM1, GREM2, GRIA1, GSTT2, GUCY1A2, HAPLN2, HGF, HHIP,
HS3ST1, HTR1F, HTR2B, ICAM5, IGFN1, IL7R, ILDR2, INHBA, INMT, ISL1, ITGB8, ITIH3, KCNT2, KIT, KLF5, KLHL13, KRT80, LBH, LGR5, LIMCH1, LINGO2, LOXL4, LTBP1, MAMDC2, MEOX2,
MKRN3, MKX, MRAP2, MYH1, MYH2, NCKAP5, NLRP11, NOG, NPR3, NPTX2, NRXN3, NTF3, NUAK2, NUTM2E, OLFML2A, OLR1, OR51E2, OXTR, P2RY8, PDE5A, PGR, PITX1, PLB1, PLP1, PMEL,
POTEF, PPFIA2, PPP1R3C, PPP4R4, PRR15, PTGS1, PTN, RAB39B, RAB3B, RAP1GAP, RASL11B, RASL12, RCAN2, RGCC, RGS7, RRM2, RSPO1, RSPO4, RXFP2, SAA1, SAA2, SAMD11, SAMD3, SBSPON, SCN2A,
SCN3A, SCN5A, SCN9A, SCUBE3, SERTAD4, SGCA, SGIP1, SH3RF2, SHANK3, SHROOM3, SLC16A9, SLC6A6, SLC8A1, SORBS1, SPINT2, STEAP4, STMN2, SVEP1, SYNE2, SYNPO2, SYT1, SYT14, TBC1D3, TCF21, TEX12,
THBS1, THSD4, THSD7B, TMCC3, TMEM130, TMEM26, TNFRSF11B, TOR4A, TOX, TP53TG3, TRH, TRIM14, TRIM74, TRPC6, TSPAN33, UBE2C, UBE2QL1, UNC13A, WEE1, WNT2B, ZG16B, ZNF365, ZNF385D, ZNF536, ZNF560,
ZNF709

Gene list: GSE156067 PCOS Day3 Hs SubcutanAdipose
Study: GSE156067
